Gene list: Irinotecan (hydrochloride)_HCT15
Species: Homo sapiens
Database: Harmonizome dataset Tahoe Therapeutics Tahoe 100M Perturbation Atlas
Description: Irinotecan (hydrochloride) perturbation in HCT15 cell line (Tahoe Therapeutics)
Set type: drug perturbation
Association: gene-drug perturbation associations by differential expression of gene following drug perturbation
Measurement: gene expression by RNA-seq

Increased expression (100):
P4HB, SRRM2, HSP90B1, KRT18, EIF1, PGK1, KRT8, WSB1, SON, RPL23, ZNF292, HNRNPA2B1, RPL35A, HNRNPA1, CANX, SF3B2, ANKRD11, LOC112694756, GFPT1, GANAB, HSPA8, PRRC2C, SLC7A11, KPNB1, EIF4H,
OGA, PRRC2A, GOLGA2, PTBP1, EIF4B, RPS6, RPL13A, N4BP2L2, GOLGA4, SPTY2D1, MYH9, YWHAZ, ACTG1, PCBP2, NUMA1, TTC3, ENO1, HP1BP3, LRRFIP1, LUC7L3, ST13, C6orf62, PDIA6, TMED2, UBE2E2,
RRM2, RAD51B, ZNF638, UBR4, GARS1, HOXB3, RPL4, RBM25, CALR, EIF2S2, PER1, PHF3, FHIP1A, PPP2R2A, FNDC3B, S100A9, SEC61A1, NUP58, PHF21A, SUPT5H, HDLBP, UBE2E1, NPM1, PNISR, TNKS,
FXR1, FAM117B, HSPD1, RAD21, SCARB1, WASF2, MINDY2, DIAPH3, HSP90AB1, MBD5, LCORL, ITGA5, FUS, RPLP0, PFKFB3, PIP5K1A, NACA, LMAN1, RLF, TPM3, RPL17-C18orf32, BRD2, APOLD1, ANKRD17, MLEC

Decreased expression (100):
- GBE1 (1,4-alpha-glucan branching enzyme 1)
- GAPDH (glyceraldehyde-3-phosphate dehydrogenase)
- NDRG1 (N-myc downstream regulated 1)
- MCL1 (MCL1 apoptosis regulator, BCL2 family member)
- RPS2 (ribosomal protein S2)
- AHNAK (AHNAK nucleoprotein)
- ITGA2 (integrin subunit alpha 2)
- IMMP2L (inner mitochondrial membrane peptidase subunit 2)
- USP34 (ubiquitin specific peptidase 34)
- POTEF (POTE ankyrin domain family member F)
- HSP90AA1 (heat shock protein 90 alpha family class A member 1)
- SLC2A3 (solute carrier family 2 member 3)
- PKM (pyruvate kinase M1/2)
- VCL (vinculin)
- RPL3 (ribosomal protein L3)
- PLAUR (plasminogen activator, urokinase receptor)
- CLTC (clathrin heavy chain)
- TPM4 (tropomyosin 4)
- INTS6 (integrator complex subunit 6)
- S100A10 (S100 calcium binding protein A10)
- FHIT (fragile histidine triad diadenosine triphosphatase)
- SERPINB1 (serpin family B member 1)
- CSNK1A1 (casein kinase 1 alpha 1)
- ITGB1 (integrin subunit beta 1)
- VMP1 (vacuole membrane protein 1)
- FAF1 (Fas associated factor 1)
- ASPH (aspartate beta-hydroxylase)
- DSPP (dentin sialophosphoprotein)
- ARIH1 (ariadne RBR E3 ubiquitin protein ligase 1)
- FAT1 (FAT atypical cadherin 1)
- CALM2 (calmodulin 2)
- SMG1 (SMG1 nonsense mediated mRNA decay associated PI3K related kinase)
- SP100 (SP100 nuclear body protein)
- RPL37A (ribosomal protein L37a)
- PHLDA1 (pleckstrin homology like domain family A member 1)
- ZSWIM6 (zinc finger SWIM-type containing 6)
- TXNRD1 (thioredoxin reductase 1)
- RPS18 (ribosomal protein S18)
- SLC38A2 (solute carrier family 38 member 2)
- EGFR (epidermal growth factor receptor)
- WWC2 (WW and C2 domain containing 2)
- PATJ (PATJ crumbs cell polarity complex component)
- IGF2BP3 (insulin like growth factor 2 mRNA binding protein 3)
- ESYT2 (extended synaptotagmin 2)
- STAT1 (signal transducer and activator of transcription 1)
- RCOR1 (REST corepressor 1)
- RPS17 (ribosomal protein S17)
- SMYD3 (SET and MYND domain containing 3)
- TUT4 (terminal uridylyl transferase 4)
- NAA15 (N-alpha-acetyltransferase 15, NatA auxiliary subunit)
- IPO7 (importin 7)
- PAFAH1B1 (platelet activating factor acetylhydrolase 1b regulatory subunit 1)
- VDAC1 (voltage dependent anion channel 1)
- SRSF1 (serine and arginine rich splicing factor 1)
- ATP2A2 (ATPase sarcoplasmic/endoplasmic reticulum Ca2+ transporting 2)
- WWOX (WW domain containing oxidoreductase)
- MYO1D (myosin ID)
- AGTPBP1 (ATP/GTP binding carboxypeptidase 1)
- PITPNB (phosphatidylinositol transfer protein beta)
- RABGAP1L (RAB GTPase activating protein 1 like)
- RPL38 (ribosomal protein L38)
- CCND1 (cyclin D1)
- SAMD12 (sterile alpha motif domain containing 12)
- ARRDC4 (arrestin domain containing 4)
- HNRNPK (heterogeneous nuclear ribonucleoprotein K)
- HMGA1 (high mobility group AT-hook 1)
- BNIP3L (BCL2 interacting protein 3 like)
- EPCAM (epithelial cell adhesion molecule)
- STAT3 (signal transducer and activator of transcription 3)
- DNAJA1 (DnaJ heat shock protein family (Hsp40) member A1)
- ZDHHC20 (zDHHC palmitoyltransferase 20)
- CDCP1 (CUB domain containing protein 1)
- PCDH7 (protocadherin 7)
- SPIDR (scaffold protein involved in DNA repair)
- ASPM (assembly factor for spindle microtubules)
- SMAD2 (SMAD family member 2)
- RIGI (RNA sensor RIG-I)
- PPP1R12A (protein phosphatase 1 regulatory subunit 12A)
- ARMH4 (armadillo like helical domain containing 4)
- MKI67 (marker of proliferation Ki-67)
- ITPRID2 (ITPR interacting domain containing 2)
- KLF6 (KLF transcription factor 6)
- REEP3 (receptor accessory protein 3)
- IGF2 (insulin like growth factor 2)
- RPL6 (ribosomal protein L6)
- DNAH14 (dynein axonemal heavy chain 14)
- HMGA2 (high mobility group AT-hook 2)
- RPL5 (ribosomal protein L5)
- RPS27A (ribosomal protein S27a)
- SNX14 (sorting nexin 14)
- DOCK7 (dedicator of cytokinesis 7)
- RPL7 (ribosomal protein L7)
- PARD3 (par-3 family cell polarity regulator)
- IL6ST (interleukin 6 cytokine family signal transducer)
- CTNNB1 (catenin beta 1)
- RYBP (RING1 and YY1 binding protein)
- PPP2CB (protein phosphatase 2 catalytic subunit beta)
- ANKRD36 (ankyrin repeat domain 36)
- LRRC23 (leucine rich repeat containing 23)
- ARF4 (ARF GTPase 4)
